Gene set: CPC006 SW620 6H-methylene blue-10.0
Species: Homo sapiens
Database: Enrichr library LINCS L1000 Chem Pert
Set type: genes differentially expressed after treatment with a drug or compound
Resource: https://clue.io/

Up-regulated or higher (166):
AASS, SUB1, CASKIN2, FRMPD1, NOTCH1, REEP5, STUM, BNC2, HIGD2A, FAIM, CYLD, ASCL3, RGS10, ASXL2, LAP3, AKR1B1, ICOS, HLA-DRA, ABCA5, ATP8A1, RNF19B, CENPS, CDC40, BAP1, COL10A1,
C1QB, GPC1, ATP11A, ATP2B3, ADRA2A, CCL19, NAXD, ANKRD12, H2BC8, EMG1, C1QA, DUSP5, CLN3, EGOT, LAMB4, CDH3, GPATCH8, CNMD, CDC14B, H4C4, JPT2, CCR9, ACTG1, BCLAF1, DNASE1L1,
ASB4, IL22RA1, ARPC2, ST6GAL1, UTP14A, EMSY, ZNF329, BHLHE40, HOXA1, EPS8L1, FZD3, APMAP, ASPN, ADAP2, CTF1, BAHCC1, DNAJB4, INTS3, CLN8, DDIT4, ASIC2, PTK2B, GABRA3, DNAI2, VAPB,
APOE, ADH5, AMACR, AP1M2, AK2, NABP1, SH3BP5, RBMX, GNAI3, EPHA3, ATG9A, PTPN21, HEBP1, TMEM230, GTSE1, CEP72, HLTF, CACNG4, CARMIL1, ZXDC, CACNG5, GYS1, ABCF2, HNF4G, AP2S1,
HEMK1, ZXDB, CHMP1B, TARBP1, ACSBG1, ATP2B1, ASRGL1, AQP1, CALM1, UBE2C, CR2, CHD8, IL21R, CNPY2, KBTBD2, BBIP1, ASCL2, SMC1A, BBS4, ENPP1, CTBP2, TMEM59L, HSD17B11, GABRB3, CHPF2,
LRRC14, FERMT2, KCNJ1, ATP5F1D, FGF5, SLC5A6, CPNE6, PNMA2, HLF, ALG8, HNRNPAB, FAM149B1, ANKRA2, EP300, CEP76, UBQLN2, CCHCR1, GATA1, CD81, CD44, FERRY3, CEP170, CFH, PROS1, GMPPA,
ALOX5AP, CAPZA2, FOXC2, PAIP1, CCDC106, ATP2C1, ZWINT, CREB3L1, CEP57, TCP10L3, ARID1A, SMYD3, ARRB2, CCL25, ZWILCH, COPS3

Down-regulated or lower (68):
LMX1B, GINS1, PSMD10, SKP1, RUVBL1, ABCG1, TEAD3, OXCT1, EGFR, APOOL, CD164, BAHD1, DBF4B, CD320, HOXB8, FTSJ1, RPN1, COPB2, HROB, AKR7A3, KIF3B, GEMIN2, CIB2, CCDC28B, KDSR,
BLOC1S1, ATP6V0E1, ADD3, CCL22, IGF1R, CHEK2, TGFBR2, STAT5B, TBC1D31, POU3F2, GZMK, ALDH6A1, CD40, DAPK3, NTRK2, CAPNS1, AP3S2, CAPRIN1, GNAT1, ACOX1, ARL6IP4, FOXO4, ALOX5, ANAPC5, GALE,
TIMM22, ACHE, DAB1, TIMM17B, KAZN, GM2A, AICDA, B4GALT7, NRP1, KRT31, KIF14, ISL1, FAM53B, GP1BA, WDR26, HESX1, CYB5B, KIF3C
